Organism: Homo sapiens
Source: Harmonizome dataset LINCS L1000 CMAP Chemical Perturbation Consensus Signatures
Set type: small molecule perturbation
Association: gene-small molecule associations by differential expression of gene following small molecule perturbation
Measurement: gene expression by L1000 assay

Increased expression (192):
ADH1B, UBR5, SDHB, CALD1, RB1, AKAP11, TMEM50A, RIDA, ARMC1, MRPL13, SPIN1, POLR2K, NDUFV2, RNF139, ROCK1, HNRNPK, NEK7, CCNG1, FAT4, CHD9, DHFR, PLPPR4, DMXL1, FKBP3, SPON1,
FILIP1L, GNAI3, MTR, TMED10, FZD6, RPS27L, SH3PXD2A, SPTSSA, TRAPPC10, MTDH, SYPL1, FKTN, ELOC, MOXD1, GSTA4, CEPT1, SUCLA2, RCN2, TERF1, SEC23A, ANKRA2, DCPH1, MFF, FRMD4B, CLIC4,
NDUFS1, PSMA3, MDH1, TRIM22, GGH, TAF2, SS18, C11orf58, HPS5, C7, MOB1A, FNBP1, MRPS28, ZC2HC1A, UBA3, CDH11, SELENOP, EMC2, PJA2, STAU2, CNIH4, EIF3M, EIF3E, RASSF2, LYPLA1,
TSPAN3, TMX1, FGB, ABCD3, AKAP1, UBE2V2, MATR3, HELZ, NKTR, SMIM8, WASHC5, DYNC1I2, COX6C, ACTR2, SIAH1, SRP9, NTAQ1, IFNGR1, ARPC5, MCM4, HIGD1A, ACYP1, VAMP7, TDO2, ANKS1B,
CRYZ, UBE2D2, THBS2, SERPINA5, SP100, ATP5MC3, PSMG1, ATP5PB, NOAZFP, FAM13B, CYB5B, AOPEP, TASOR, BAAT, HIPK1, FGL1, FH, DICER1, SDHD, ZBTB1, USP33, RAB1A, CLDND1, PGRMC1, ABCA6,
PDCD10, FBXO9, DCAF6, AKTIP, MGAT2, KNG1, DPY19L4, KTN1, RPS7, TIMM17A, CETN3, TM2D1, MAT2B, SF3B1, SKP1, DNAAF2, APCS, EBAG9, RAP1A, DCK, ACTA2, AK4, SNRPB2, OGG1, YIPF5,
TNFRSF8, SNX7, CSNK1G3, PBK, ATXN1, HNRNPR, ACADM, TMEM230, SAMD9, PPP1CB, MAB21L2, TUT4, KPNA3, WDR91, AP1S2, EEF1B2, SLC35E2B, TWSG1, WWC2, SMNDC1, RPL5, PRKRA, ENY2, SMCHD1, RAB14,
PPP1R16B, MMD, SPCS1, CNIH1, LIMD1, ZDHHC17, PDHB, GAS1, CYCS, PTGER3, GMNN, RRAS2, UBE2B, MED13, CANX, ZIM2, PRKDC

Decreased expression (131):
- PYCR1 (pyrroline-5-carboxylate reductase 1)
- TPD52L2 (TPD52 like 2)
- TOR3A (torsin family 3 member A)
- COPZ1 (coat protein complex I subunit zeta 1)
- S100A12 (S100 calcium binding protein A12)
- PLAUR (plasminogen activator, urokinase receptor)
- MAN1B1 (mannosidase alpha class 1B member 1)
- OGFOD2 (2-oxoglutarate and iron dependent oxygenase domain containing 2)
- BTRC (beta-transducin repeat containing E3 ubiquitin protein ligase)
- TBC1D30 (TBC1 domain family member 30)
- UBXN6 (UBX domain protein 6)
- TMED3 (transmembrane p24 trafficking protein 3)
- PIMREG (PICALM interacting mitotic regulator)
- UBE2L3 (ubiquitin conjugating enzyme E2 L3)
- RCC1L (RCC1 like)
- EXOC3 (exocyst complex component 3)
- AAR2 (AAR2 splicing factor)
- VPS50 (VPS50 subunit of EARP/GARPII complex)
- IFT122 (intraflagellar transport 122)
- P3H2 (prolyl 3-hydroxylase 2)
- WRAP53 (WD repeat containing antisense to TP53)
- PGAP3 (post-GPI attachment to proteins phospholipase 3)
- ECEL1 (endothelin converting enzyme like 1)
- PLBD1 (phospholipase B domain containing 1)
- ARHGAP21 (Rho GTPase activating protein 21)
- TNFSF13 (TNF superfamily member 13)
- TWNK (twinkle mtDNA helicase)
- CHST10 (carbohydrate sulfotransferase 10)
- PITPNC1 (phosphatidylinositol transfer protein cytoplasmic 1)
- MTMR12 (myotubularin related protein 12)
- S100A8 (S100 calcium binding protein A8)
- YIPF2 (Yip1 domain family member 2)
- ATG101 (autophagy related 101)
- THADA (THADA armadillo repeat containing)
- GTPBP1 (GTP binding protein 1)
- HEXA (hexosaminidase subunit alpha)
- KAZALD1 (Kazal type serine peptidase inhibitor domain 1)
- HSPBP1 (HSPA (Hsp70) binding protein 1)
- BSCL2 (BSCL2 lipid droplet biogenesis associated, seipin)
- TJAP1 (tight junction associated protein 1)
- AQP3 (aquaporin 3 (Gill blood group))
- CSTF2 (cleavage stimulation factor subunit 2)
- QSOX1 (quiescin sulfhydryl oxidase 1)
- TEX41 (testis expressed 41)
- TP53I11 (tumor protein p53 inducible protein 11)
- NUCB1 (nucleobindin 1)
- ZNHIT2 (zinc finger HIT-type containing 2)
- KLRF1 (killer cell lectin like receptor F1)
- CLCN4 (Cl-/H+ antiporter 4)
- TSPAN4 (tetraspanin 4)
- SIX2 (SIX homeobox 2)
- TUBGCP2 (tubulin gamma complex component 2)
- C11orf68 (chromosome 11 open reading frame 68)
- VCX2 (variable charge X-linked 2)
- IL1B (interleukin 1 beta)
- ERLIN1 (ER lipid raft associated 1)
- TIMM22 (translocase of inner mitochondrial membrane 22)
- GAK (cyclin G associated kinase)
- CRELD2 (CRELD disulfide isomerase 2)
- MYL1 (myosin light chain 1)
- S100A9 (S100 calcium binding protein A9)
- GLB1L2 (galactosidase beta 1 like 2)
- PRR5 (proline rich 5)
- SNU13 (small nuclear ribonucleoprotein 13)
- RNF40 (ring finger protein 40)
- SDF4 (stromal cell derived factor 4)
- YWHAH-AS1 (YWHAH antisense RNA 1)
- PRPF19 (pre-mRNA processing factor 19)
- CXCL3 (C-X-C motif chemokine ligand 3)
- G6PD (glucose-6-phosphate dehydrogenase)
- ABCC8 (ATP binding cassette subfamily C member 8)
- ZRSR2 (zinc finger CCCH-type, RNA binding motif and serine/arginine rich 2)
- CCDC9 (coiled-coil domain containing 9)
- CFAP43 (cilia and flagella associated protein 43)
- MOS (MOS proto-oncogene, serine/threonine kinase)
- MTG1 (mitochondrial ribosome associated GTPase 1)
- UPK1A (uroplakin 1A)
- DUSP13B (dual specificity phosphatase 13B)
- GPATCH3 (G-patch domain containing 3)
- SPHK2 (sphingosine kinase 2)
- IL7R (interleukin 7 receptor)
- IFT56 (intraflagellar transport 56)
- ZBTB17 (zinc finger and BTB domain containing 17)
- AKR7A2 (aldo-keto reductase family 7 member A2)
- KYNU (kynureninase)
- TTC12 (tetratricopeptide repeat domain 12)
- KRT33B (keratin 33B)
- PPIE (peptidylprolyl isomerase E)
- REPS2 (RALBP1 associated Eps domain containing 2)
- FOSL1 (FOS like 1, AP-1 transcription factor subunit)
- RALY (RALY heterogeneous nuclear ribonucleoprotein)
- CFAP45 (cilia and flagella associated protein 45)
- H1-10 (H1.10 linker histone)
- ZNF408 (zinc finger protein 408)
- LYZ (lysozyme)
- TGFA (transforming growth factor alpha)
- SKIC2 (SKI2 subunit of superkiller complex)
- LYPLA2 (lysophospholipase 2)
- PIGQ (phosphatidylinositol glycan anchor biosynthesis class Q)
- GRIN2B (glutamate ionotropic receptor NMDA type subunit 2B)
- DCAF11 (DDB1 and CUL4 associated factor 11)
- TOM1 (target of myb1 membrane trafficking protein)
- CKAP4 (cytoskeleton associated protein 4)
- SPAM1 (sperm adhesion molecule 1)
- TMEM147 (transmembrane protein 147)
- FSTL4 (follistatin like 4)
- HK1 (hexokinase 1)
- BTD (biotinidase)
- KLHL22 (kelch like family member 22)
- DNAH9 (dynein axonemal heavy chain 9)
- UTP14A (UTP14A small subunit processome component)
- MYG1 (MYG1 exonuclease)
- SLC39A1 (solute carrier family 39 member 1)
- INTS11 (integrator complex subunit 11)
- EIF3B (eukaryotic translation initiation factor 3 subunit B)
- SDF2L1 (stromal cell derived factor 2 like 1)
- ECHDC2 (enoyl-CoA hydratase domain containing 2)
- FBXW4 (F-box and WD repeat domain containing 4)
- SPOUT1 (SPOUT domain containing methyltransferase 1)
- RAB36 (RAB36, member RAS oncogene family)
- KSR1 (kinase suppressor of ras 1)
- ZNF473 (zinc finger protein 473)
- YARS1 (tyrosyl-tRNA synthetase 1)
- FBXO7 (F-box protein 7)
- SLC12A9 (solute carrier family 12 member 9)
- DDI2 (DDI proteasomal shuttling factor 2)
- MGAT4C (MGAT4 family member C)
- MYF6 (myogenic factor 6)
- DCTN5 (dynactin subunit 5)
- TRIM8 (tripartite motif containing 8)
- PRKCZ (protein kinase C zeta)

Gene set: BRD-K32802965
